Organism: Homo sapiens
Source: Harmonizome dataset LINCS L1000 CMAP CRISPR Knockout Consensus Signatures
Set type: gene perturbation
Association: gene-gene associations by differential expression of gene A following perturbation of gene B
Measurement: gene expression by L1000 assay

Increased expression (250):
RGCC, KRT19, BAMBI, EPCAM, RAB25, NEDD9, EREG, SPINT2, RAB11FIP1, CRIP1, SLC2A3, DSP, ENC1, MNAT1, PPP1R15A, NVL, FOSL2, TPM4, KRT14, SERPINB1, CSTA, S100A14, RCAN1, PSMB9, KLF6,
PHLDA2, KLK6, PDE4B, KRT23, TPM2, CXCL10, NIP7, ENOPH1, SCGB2A1, CXCL11, INAVA, SLC1A1, CDH1, GABRP, IFI27, TUBB2A, PHLDA1, PYCARD, APOBEC3B, H1-0, BPGM, CRABP2, PDZK1, GLUL, SERPINA1,
SAT1, ALDH5A1, CYP1A1, RHOB, MUC16, TNFAIP3, GMDS, IVNS1ABP, DNAJB1, CCN2, NR4A2, IRF6, ZBED2, SPR, MCL1, INHBA, GDI2, MVP, MMP11, SIK1, B4GALT6, VAMP8, PELI1, MAP7, CCNB1IP1,
CLDN7, EHF, AP1M2, PEG3, PCSK1N, OAT, CXCL1, LASP1, TOMM20, PKP2, KDELR3, PTPRN2, ATP6V1B2, HOMER3, BCL2L1, PTBP3, LGALS9, BIK, GATA6, COBL, GUCY2C, ARPP19, STK10, MDK, GNPTAB,
CXCL5, DKK1, FXYD3, CD59, IER5, FABP7, DMAC2L, RNPS1, ACP5, MYO6, FOXC1, IL32, LSP1, SHTN1, SH3YL1, PDGFRA, MCUR1, DNAJC6, WFDC2, CHMP4A, SERPINA5, KRAS, CDKN1A, SMCO4, PTEN,
HOXC10, POSTN, AZIN1, LTF, KAZN, CEMIP, CCND2, MMP1, NLRP2, TGFA, ETHE1, RNF19B, TP53, DCK, ATF4, PPM1H, MMP12, RNF128, ACAA1, ARHGAP26, AP2B1, MYL12B, LGALS2, ARHGDIB, FZD5,
ID3, SAMM50, SLC4A1, SORBS2, CXCL8, KRT18, C3orf52, HBEGF, NEU1, KIAA0040, EXT1, DNAJC12, MED22, COL11A1, JAG1, ASCL1, NOP53, TAP1, LMCD1, ACTA2, SLC22A4, MMP9, SOCS2, DDX10, SERPINH1,
TFCP2, COG7, PRR5, CLDN8, ABCG2, FSCN1, BTN3A1, ZMYM2, OSR2, ALOX5AP, REEP5, RIOK3, ARF6, FERMT1, MOCOS, LTBP1, CD74, SPRED2, PDGFA, CALB1, VEGFA, PLLP, SCO2, FBXO2, MMP10,
KAT7, AEBP1, USP46, ANXA9, GAD1, SOCS6, YRDC, IPO7, CNDP2, HSP90B2P, BRINP3, EDN1, MYL12A, EFNA1, SAV1, PODXL, TEAD4, HCLS1, EPYC, SCGB1D2, AGPS, IL1R2, LY75, CPPED1, SYBU,
SLC67A1, MAPK13, MTA1, DRC9, PROM1, PRR13, B4GALT4, VIL1, PRSS12, EEF1A2, ACTR2, TRAF3IP2, SLC44A4, ISG20, TOB2, MME, GBP1, IL1A, MRS2, APOA2, AHSP, CARD10, ZNF395, BAX, MAP2K4

Decreased expression (249):
GNAS FABP4 SLC75A1 LMO3 MAOA TMSB15A GNG11 ADH1B CLEC2B PLA2G2A HPGD SLPI AKR1C2 SLC38A1 NIBAN1 TXNDC9 HOPX IGF1 PKIA IGFBP5 CHRDL1 C4BPA UCHL1 FHL1 MYH11
LSM5 GEM PPARG DNAJA3 SOX11 AKR1C3 GOLGA8A CCL19 SC5D AKR1C1 CLGN SUPV3L1 PCP4 HSD17B6 FRZB SCD CD36 RGS5 EIF5B CCL21 GTF2H2B SEMA3C GUCY1A1 ANXA5 NPY1R
MFAP4 NETO2 CXCL14 PIGB ID1 PLTP C7 ADIPOQ PLIN1 COX7B OLFM4 IL13RA2 LRRFIP1 LCP1 CEACAM6 MECOM PCDH17 SLIT2 TSPO G0S2 POU2AF1 PCDH9 DPY19L1 GABRE RNF130
PPIG CD302 HSPB8 SH3BGRL AQP1 LRIG1 SEC62 MFAP5 KLF7 RTN1 CFD CDO1 ASPN BASP1 PLOD2 MGLL ZFC3H1 ABCA8 SPINK1 GRB14 SFTPC UQCRQ LOX TIMM8B PNMA1
DEFA4 RTL8C JCHAIN COL14A1 NMU NMB TMT1A PHACTR2 PTGIS NFIB TPSAB1 DPYSL3 RBPMS FAM13B CCDC86 MS4A4A LRP8 MAN2A1 DDR2 SVEP1 NHS WWC3 GOLGA8H FSTL1 PRKCB
SFTPA2 ABLIM3 DUOX2 KIF14 ALOX5 ASPH CCNE2 PLN MALL ACKR3 MPDZ TFPI2 CP PLSCR4 DNAJB6 C3 NOP14 CENPE BANK1 TGM2 ADRA2A THOC2 ITGA6 HAT1 GREM1
TMEM47 FBLN1 THBS4 ZCCHC24 LYVE1 CIDEC CRIP2 LMO2 MGAT4B UQCRB GUSB ABCC4 PDE8A NKTR TSPYL5 ACTC1 ACKR1 TCF4 TMEM70 KLRB1 RNASE3 GOLM1 ACACB C1R FUBP1
FGG FBN2 ALCAM FAM162A PDE1A PSMD14 FZD6 LIMCH1 CXCL12 ESYT1 PSMD10 HSD17B2 ERGIC2 MGP NNMT GALNT2 MTERF3 SLC6A15 SEPTIN6 JAM2 KAT6B GSTM3 FN1 PPL ITGA7
C14orf132 RUFY3 SEMA6A ANKRD11 NUDT11 RBM41 STK39 AP1S2 PAX5 OSMR MFF RNASE1 PTK2 ZNF160 CCNH SLC35F2 REXO2 RAI14 ANK2 PPP2R3A GSTA4 SPDL1 CPS1 REEP1 LONP2
AKR1B10 SEL1L NR2F1 DTX4 MCUB ICMT PURA SFTPB YWHAB PDLIM3 CLEC3B TENM3 ATP5ME PLS1 KDR DSG3 ZNF423 SERF2 ADGRA3 TRAPPC3 ADIRF ASPM IL33 CCP110

Set: UHMK1
U2AF homology motif (UHM) kinase 1. The gene encodes a serine/threonine protein kinase that promotes cell cycle progression through G1 by phosphorylation of the cyclin-dependent kinase inhibitor 1B (p27Kip1), which causes nuclear export and degradation. The encoded protein is also thought to function in the adult nervous system and the gene has been associated with schizophrenia. Alternative splicing results in multiple transcript variants. [provided by RefSeq, May 2010] (NCBI Entrez Gene Database, 127933)
Link: https://ncbi.nlm.nih.gov/gene/127933
